Organism: Rattus norvegicus
Source: Enrichr library DrugMatrix
Set type: genes differentially expressed in rat or human cells and tissues after a compound
Resource: https://ntp.niehs.nih.gov/drugmatrix/

Up-regulated or higher (281):
Pnrc1, Vps29, Atp5f1d, Olig1, Kynu, Ndufb7, Srrm2, Cyp3a18, Tmed2, Mrpl53, Eif2s2, Xylb, Smad5, Stmn1, Gpha2, Comt, Gclc, Insig2, Clpx, Rpsa, Vamp5, Rps3a, Cyp2c22, Trap1, Apoa2,
Mgmt, Hp, Ssna1, Ugdh, Apoc1, Cyp3a23-3a1, Dclre1a, Mxd4, Stradb, Hadh, Pon1, Cdc42, Rpl21, Dpys, Psma6, Sert1, Mdh2, Sccpdh, Orm1, Cdk1, Zfp36l1, Paics, Eci3, Adi1, Timm13,
Psma5, Rps8, Snw1, Tubb4b, Id2, Cyp2c6, Cfi, Akr7a3, Gjb1, LOC685548, Tram1, Rida, Psma4, Calm3, Rps19, Psmd2, Ppa1, Gtf2h5, Dusp2, Mrpl18, Atp5mc1, Crot, SULT1C1, Psph, Hsd3b7,
C5h1orf210, LOC498277, Arg1, Pgrmc1, Otc, Nr1h4, Mbl1, Cept1, Zfyve21, Vdac3, Gemin6, HSD3B, Rack1, Fmo5, Ndufv2, Alb, Pck1, Arf4, Psma1, Hnrnpf, Gstt3, Macroh2a1, Ran, C1qc, Cmc1,
Spcs3, Rad23b, Rab5if, Atp5po, Lrp11, Barhl1, Nsdhl, Grpel1, Bud31, Fkbp1a, Sult2a1, Calm2, Cth, Alad, Clu, Dnajc12, Fam162a, Proc, Nqo1, Cpne3, Rps5, Creg1, Pgk1, Spp2, Fabp1,
Rrp7a, Smpd1, Atp5pb, Cyb5a, Ebpl, Cycs, Tpt1, Slc40a1, Cyp2a2, Nupr1, Cxxc5, Avpr1a, Tcea3, Rps20, Cdk9, Nfe2l2, Cd14, Adh1c, Sod1, Hsbp1, Rpl32, Ywhah, Psmc5, Mrps35, Pxmp2,
Hspa8, RGD1564906, LOC120101643, Ndufb5, Ccs, Rnf5, Sult1b1, Ca5a, Ssr2, Gck, Psat1, Cstb, Kcna2, Eif3h, Farsb, Ak3, Pdk2, Tsc22d1, Bri3, Agxt2, Bcap31, Selenow, Pabir1, Pemt, Atf3,
Iars1, Pigr, Depp1, Ephx1, Ndufb11, Mgst1, Pgap6, Nme2, Ugp2, Gamt, Wbp1l, Ccl22, Btf3, Pdlim1, Txn1, Btg2, Rnase4, Nr0b2, Maob, Bola1, Rpl6, Gstm1, Gsta3, Mrpl30, Mpst, Dcxr,
Mrps12, Hspe1, Perp, G6pc1, Mrps7, Prdx2, Reep6, Gdi2, Tm4sf4, Copz1, Smim7, RGD1561181, Fth1, Akr1d1, Psmb2, Slc7a12, Spc24, Psmd3, Hmgn1, Pold4, Acsm2, Ddx6, G0s2, Hmgb2, Ei24,
Gda, Paox, Psme2, Rnasek, Zfp36, Pdia3, Cideb, Washc3, Atp5mf, C9, Psmb3, Npm1, Snrpel1, Ninj1, Rps6, Araf, Gadd45gip1, Ndufa5, Cldn3, Pc, Kmt2b, Havcr1, Rps10, F5, Mtrf1l,
Mif, Cyp51, Il1rap, Sec11a, Stmp1, St3gal6, Lgals8, Ang, Rpl10a, Gc, Gclm, Dnajc9, Snx3, C4bpb, Timm8a1, Rps11, Bzw1, Sult1e1, Gckr, Psmb10, Mtch2, Slc37a4, Psmc1, Hspb8, Mrps16,
Desi2, Snrpb, Ndufb10, Ethe1, Dynll1

Down-regulated or lower (319):
Hspb3, Tcp1, Cdo1, Acsl3, Nlgn2, Ahcy, Furin, Mrps5, Serpina3m, Lhpp, Ldhal1, Sypl1, Fasn, Sdhb, Grhpr, Hspa5, Cyp2e1, Lage3, Glod5, Coa5, Fetub, Vegfa, Hacl1, Cd74, Atp6ap2,
Tollip, Hal, Ddc, Ctsc, Lcat, Rps15, Cops9, Cyp1a2, Abcc6, Lamtor1, Gnmt, Apoa1, Echs1, Ebp, Acaa2, Map2k5, Mgat3, Polr2i, Cul3, Serpina3c, Mpc1, Smpdl3a, Slc7a9, Apcs, Dpyd,
Serpini2, Uso1, Apoa5, Vkorc1, Serpina3n, Cpn1, Tsku, Foxa3, Serpind1, Pklr, Uqcrc2, Cdv3l1, Stard10, Itih3, Actl6a, Iah1, Tmem97, Tmbim6, Prdx1, Eif4g2, Ca3, RGD1565157, Ldha, Tln2, Rdh7,
P4hb, Smim14, Acss2, LOC302085, Dhrs1, Sdf2l1, Acadvl, Snx5, Tmem256, Sephs2, Txndc15, Aldh3a2, Nrep, Asgr2, Rarres2, RT1-Da, Cyp7a1, Sc5d, Ammecr1l, Clk4, Pkig, Emc6, Fads2, Fgb, Ndufb8,
Serf2, Aspg, Inhbe, Pex13, Tyrobp, Inpp5b, Amfr, Pccb, Vtn, Cox5a, Bckdhb, Cd302, Serp1, Pttg1ip, Tmed7, Nptxr, Sec22b, Katnbl1, Osgin1, Mgat2, Tprg1l, Uqcrh, Etfb, Ip6k1, Nnt,
Hrg, Slc2a2, Cxcl12, Kif2c, Alcam, Mgat4b, Hmga2, Acox1, Sar1b, Dpm2, Mvk, Gbe1, Phb2, Son, Aldh6a1, Nr1h3, Klkb1, Uox, Cp, Psme4, Yipf1, Fahd2a, Ppp1r3c, Rai14, C3,
Mat1a, Atp6v0b, Slpi, Pex5, Itpa, Hmgcr, Crat, Mpp1, HIAT1, Dynlt3, Ctsh, Chst10, Pxmp4, Med21, Chpt1, Stac3, Echdc2, Chdh, Rbp1, Slc22a18, Zfp638, Abi1, Ap2m1, Mcee, Popdc2,
Abhd2, Nit2, Slc10a1, Hmgcs1, Tst, Naxd, Naxe, Pfkfb1, Plg, Banf1, Cisd1, Dus1l, Azgp1, Glyatl2, Fbxo9, Msrb1, Anapc11, Rpl12, Pmvk, Reln, Zfp354a, Pacc1, Prelid1, Khk, Timm10,
Cdipt, Trnt1, Aadat, Abcb11, Psmb7, Nrbp2, Selenop, Mtarc1, Lrp1, Hsd17b10, Ctdsp1, Mvd, Fam120a, Rpl39, F10, Akr1a1, Serping1, Itm2c, Slc25a30, Baat, Acads, Sdc2, Amacr, Acsl4, Hadhb,
Glul, Ftcd, Atp5f1a, Fads1, Upb1, Insyn1, Ctsf, Cd8b, Myd88, Slc22a7, Pts, Ndfip1, Eif4a1, Rps17, Cops4, Mfsd2a, Ltap1, Pah, Enpp3, Cmbl, Lipc, Psmb4, Rpl10, Etf1, Sptbn1,
Cpb2, Srd5a1, Ldhd, Stat2, Gjd2, Hnrnpm, Yrdc, C4bpa, Fcna, Msmo1, Vrk3, Cdc50a, Tmem150a, Fbxw5, Tmem176a, Rbm8a, Cpt1a, Sparcl1, Tacr1, Isca2, Cd36, Slco2b1, Ugt2b15, Gnpnat1, Acadm,
Acsl1, Scarb1, Asic3, Dnpep, Rcl1, Acadl, Bach1, Slc27a2, Vps51, Rpl23, Cox7b, Psmd13, Ephx2, Tat, Eif5, Prodh2, Ceacam9, Fabp7, Rab29, Ghdc, Acly, Cdh17, Clic2, Zfand6, Ppp4r3a,
Dio1, Slco1a1, Cyp2c11, Bsg, Serpina10, Ubl3, Acaa1b, Map4k3, Atp5mc3, Cmpk1, Usp2, Itih4, Ccl6, Selenof, Cmtr1, Acyp1, Ndufa3, Urah, Tmem14c

Gene set: Progesterone-164 mg/kg in Corn Oil-Rat-Liver-1d
